BRD-U64521890_XMD16-144_BT20_24_h_3.33_um
Homo sapiens, Harmonizome dataset LINCS L1000 CMAP Signatures of Differentially Expressed Genes for Small Molecules

Set type: small molecule perturbation
Association: gene-small molecule associations by differential expression of gene following small molecule perturbation
Measurement: gene expression by L1000 assay

Increased expression (77):
1060P11.3, ABAT, ACOT7, ACSL3, ATP1B1, ATP2B1, BEX1, CD24, CD9, CDKN1A, CEMIP, CHI3L1, CLGN, COL2A1, CPS1, CREB1, DDC, DSP, EFNB2, EMX2, ENPP4, EPHA3, FABP5, FHL1, FYN,
GGH, H1-2, H2AC25, H2AC6, H2AC8, H2BC10, H2BC12, H2BC12L, H2BC21, H2BC4, H2BC5, H2BC6, H2BC7, H2BC9, H3C10, H4C8, HSPA1A, IFI6, IGFBP2, JAG1, KIF2C, KLF4, LAMP2, LRBA, MAB21L2,
MAP1A, MOXD1, MYO1B, NTS, ODC1, P4HTM, PAPSS1, PBX3, PCDH9, PCK1, PLPP3, PRUNE2, RPS4Y1, RRBP1, SAT1, SELENOP, SLC12A2, SLC25A4, SOX9, STK38L, STXBP1, TARP, TMSB15A, TOB1, TST,
TUBB4B, ZNF423

Decreased expression (79):
- ALDH1A3 (aldehyde dehydrogenase 1 family member A3)
- AMIGO2 (adhesion molecule with Ig like domain 2)
- APOE (apolipoprotein E)
- BST2 (bone marrow stromal cell antigen 2)
- CD200 (CD200 molecule)
- CDC25A (cell division cycle 25A)
- CDK4 (cyclin dependent kinase 4)
- COL4A2 (collagen type IV alpha 2 chain)
- CRYAB (crystallin alpha B)
- DDIT4 (DNA damage inducible transcript 4)
- DPYD (dihydropyrimidine dehydrogenase)
- EFHD1 (EF-hand domain family member D1)
- EFS (embryonal Fyn-associated substrate)
- FXYD5 (FXYD domain containing ion transport regulator 5)
- GABRP (gamma-aminobutyric acid type A receptor subunit pi)
- GBP1 (guanylate binding protein 1)
- GBP2 (guanylate binding protein 2)
- GNG11 (G protein subunit gamma 11)
- HOXB2 (homeobox B2)
- IFI16 (interferon gamma inducible protein 16)
- IGFBP4 (insulin like growth factor binding protein 4)
- IL18 (interleukin 18)
- IL6ST (interleukin 6 cytokine family signal transducer)
- ITM2A (integral membrane protein 2A)
- KCNS3 (potassium voltage-gated channel modifier subfamily S member 3)
- KLK10 (kallikrein related peptidase 10)
- KRT15 (keratin 15)
- KRT7 (keratin 7)
- LGALS3BP (galectin 3 binding protein)
- LIMCH1 (LIM and calponin homology domains 1)
- LOC100505650
- LY6E (lymphocyte antigen 6 family member E)
- MCM2 (minichromosome maintenance complex component 2)
- MCM5 (minichromosome maintenance complex component 5)
- MCM6 (minichromosome maintenance complex component 6)
- MDK (midkine)
- MPO (myeloperoxidase)
- NDRG2 (NDRG family member 2)
- NID1 (nidogen 1)
- NMI (N-myc and STAT interactor)
- OLFML2A (olfactomedin like 2A)
- OLFML3 (olfactomedin like 3)
- PCLAF (PCNA clamp associated factor)
- PDGFD (platelet derived growth factor D)
- PDGFRL (platelet derived growth factor receptor like)
- PDZK1IP1 (PDZK1 interacting protein 1)
- PFKFB3 (6-phosphofructo-2-kinase/fructose-2,6-biphosphatase 3)
- PIP (prolactin induced protein)
- PLAAT3 (phospholipase A and acyltransferase 3)
- PLAAT4 (phospholipase A and acyltransferase 4)
- PLAT (plasminogen activator, tissue type)
- POLE2 (DNA polymerase epsilon 2, accessory subunit)
- PRKCD (protein kinase C delta)
- PROM1 (prominin 1)
- PSMB8 (proteasome 20S subunit beta 8)
- RARRES1 (retinoic acid receptor responder 1)
- RARRES2 (retinoic acid receptor responder 2)
- RBPMS (RNA binding protein, mRNA processing factor)
- RCN1 (reticulocalbin 1)
- SCG5 (secretogranin V)
- SFRP1 (secreted frizzled related protein 1)
- SLC2A3 (solute carrier family 2 member 3)
- SORBS3 (sorbin and SH3 domain containing 3)
- SPP1 (secreted phosphoprotein 1)
- TFPI2 (tissue factor pathway inhibitor 2)
- TGFB1I1 (transforming growth factor beta 1 induced transcript 1)
- TLCD3A (TLC domain containing 3A)
- TM4SF1 (transmembrane 4 L six family member 1)
- TNS3 (tensin 3)
- TPM1 (tropomyosin 1)
- TPM4 (tropomyosin 4)
- TRIP6 (thyroid hormone receptor interactor 6)
- TUSC3 (tumor suppressor candidate 3)
- UPP1 (uridine phosphorylase 1)
- VCAN (versican)
- VGLL1 (vestigial like family member 1)
- XBP1 (X-box binding protein 1)
- ZBED2 (zinc finger BED-type containing 2)
- ZFP36L1 (ZFP36 like 1 zinc finger CCCH-type)
